# CPC012 PHH 24H-BRD-K68202742 (trichostatin a)-10.0

Organism: Homo sapiens
Source: Enrichr library LINCS L1000 Chem Pert
Set type: genes differentially expressed after treatment with a drug or compound
Resource: https://clue.io/

Up-regulated or higher (73):
ABCC6, ACAT2, ACOX1, ADIPOR1, AHCYL2, ALDH6A1, ALG8, APMAP, APOOL, ARHGAP29, ARL4C, ASS1, ATG9A, ATXN2L, BHMT2, C11orf71, C14orf93, C9ORF38, CA5BP1, CAPN6, CCDC59, CCL18, CDC14B, CDK10, CDKN2A,
CDYL, CEP290, CIB2, CLSTN1, COG4, CREB3L1, CRYGA, CTNNA1, DCUN1D4, DHRS9, DSG2, E2F3, ELAVL4, ESRRA, EVL, F13B, FAS, GHR, GP9, GUCY1B1, GUCY1B2, H4C4, HAB1, HNRNPL, IFI16,
IFT122, KCNK10, KLHL35, LAGE3, LAMA3, LSM14A, LYN, MELK, MINDY1, MTERF3, NASP, NOTCH1, P4HTM, PIK3R3, PLEKHM1, PTPN6, REX1BD, SLC14A2, SLC5A6, TM4SF1, TMEM259, TOR1A, ZNF586

Down-regulated or lower (137):
NTRK2, NRP2, AGER, STAC, ATP9A, PPP2R5B, STAT5B, EPRS1, DDX3X, EMX1, DEFB1, ATP6V0E1, OXA1L, CD247, COIL, POP4, BNC2, IGFALS, CLEC10A, ADCY9, CLN3, ARHGAP33, HAX1, LHCGR, ASGR2,
PTPN22, ADD3, CRBN, DUSP4, CNOT7, ZNF83, HLA-DMA, SMNDC1, AASDHPPT, CDK1, EYA2, AP2B1, CHL1, FHL1, KAZN, ITCH, SEC22B, BTG3, HNRNPA3, NRP1, NRG1, IL17RC, CADM4, PPP1R14B, DNASE2,
COPS2, PTH, CEP97, ASGR1, TCF12, LINC01565, EP300, NUP133, IPO7, IGF2R, CLCNKB, CLTB, B3GALT1, CD40, ARHGEF12, DNAJC6, SYNGR3, RFPL2, ERAP1, CD81, APEH, CUL9, CLCN4, RASGRP2, GAPDH,
ELK4, SLC3A2, PLXNA1, ZNF821, FOSL1, WWOX, PREPL, HEXB, FZD7, ATOSB, ATP6V1E1, CRB1, RAB21, DPYSL4, BLCAP, OSBPL7, PTGDR, CFLAR, PCDH1, FRZB, CSPG5, METRN, TXNRD1, ASH1L, ADAMTS8,
ABCC6, INO80B, USP14, EIF3A, UTP25, TGFB1, MYO1F, HBB, CASKIN2, YIPF1, PHC1, TUBB6, HFE, BTNL3, DPF2, ANKRD12, TOP2A, CAPNS1, GFAP, DHX30, CDC14A, AGFG2, SPAG1, ASCL1, AMIGO2,
ARMC6, MISP, IFT81, ABL2, KIF17, FBXO11, HADH, SHTN1, ERGIC3, ARL3, KNG1, KRT4
